Organism: Homo sapiens
Source: Enrichr library LINCS L1000 Chem Pert
Set type: genes differentially expressed after treatment with a drug or compound
Resource: https://clue.io/

Up-regulated or higher (88):
ABHD4, AGR2, AKR1C1, AKR1C2, AKR1C3, ALDH1A1, ASS1, ATP2B1, CA12, CA2, CAPN1, CARMIL1, CASP7, CCDC92, CCN3, CFB, CHI3L1, CLU, CP, CRYM, CTSA, CTSD, CYB5A, CYBA, CYP1B1,
DPP4, EPHX1, FN1, FOXO4, FTH1, FXYD2, GCLM, GLB1, GLRX, GPNMB, GPR137B, GPX3, H1-0, HLA-DQA1, HMOX1, IGFBP2, IL1R1, LAMP2, LCN2, LPCAT1, LTF, MAN1A1, MAOB, MARCHF6, MME,
MTSS1, MTUS1, MUC1, MYO1D, NAT1, NEAT1, NEU1, PBXIP1, PDZK1IP1, PIK3R1, PIR, PLAAT4, PLEKHA5, PROS1, PSAP, PSMB8, S100P, SERPINA1, SF3B1, SLC16A6, SLC38A6, SLC44A4, SLC7A11, SOD2, SQSTM1,
SRC, TM7SF2, TOX3, TPP1, TXNIP, UCP2, UGDH, VAMP1, VAT1, VWA5A, WDTC1, WFDC2, ZNF91

Down-regulated or lower (76):
- HILPDA (hypoxia inducible lipid droplet associated)
- ZNF532 (zinc finger protein 532)
- IGL (immunoglobulin lambda locus)
- SFRP1 (secreted frizzled related protein 1)
- PKP1 (plakophilin 1)
- HLA-DPA1 (major histocompatibility complex, class II, DP alpha 1)
- SRM (spermidine synthase)
- PHLDA1 (pleckstrin homology like domain family A member 1)
- GINS1 (GINS complex subunit 1)
- EZH2 (enhancer of zeste 2 polycomb repressive complex 2 subunit)
- PMM2 (phosphomannomutase 2)
- FABP5 (fatty acid binding protein 5)
- PCNA (proliferating cell nuclear antigen)
- DTL (denticleless E3 ubiquitin protein ligase adapter)
- CDC42 (cell division cycle 42)
- PHLDA2 (pleckstrin homology like domain family A member 2)
- NPTX1 (neuronal pentraxin 1)
- CXCL14 (C-X-C motif chemokine ligand 14)
- MGLL (monoglyceride lipase)
- SOX11 (SRY-box transcription factor 11)
- SERPINE2 (serpin family E member 2)
- CENPU (centromere protein U)
- FXYD6 (FXYD domain containing ion transport regulator 6)
- POSTN (periostin)
- TOP2A (DNA topoisomerase II alpha)
- COTL1 (coactosin like F-actin binding protein 1)
- ANXA1 (annexin A1)
- TCF4 (transcription factor 4)
- DPT (dermatopontin)
- LRRN3 (leucine rich repeat neuronal 3)
- YKT6 (YKT6 vesicular SNARE protein)
- NFIB (nuclear factor I B)
- IER3 (immediate early response 3)
- MGP (matrix Gla protein)
- PTGER4 (prostaglandin E receptor 4)
- NRIP1 (nuclear receptor interacting protein 1)
- VCAN (versican)
- DPYSL3 (dihydropyrimidinase like 3)
- HBEGF (heparin binding EGF like growth factor)
- POLE2 (DNA polymerase epsilon 2, accessory subunit)
- PDLIM1 (PDZ and LIM domain 1)
- MYBL1 (MYB proto-oncogene like 1)
- RIOX2 (ribosomal oxygenase 2)
- GINS2 (GINS complex subunit 2)
- CADM1 (cell adhesion molecule 1)
- ANOS1 (anosmin 1)
- ME2 (malic enzyme 2)
- TM4SF1 (transmembrane 4 L six family member 1)
- GRIA2 (glutamate ionotropic receptor AMPA type subunit 2)
- FABP4 (fatty acid binding protein 4)
- MARCKSL1 (MARCKS like 1)
- EFEMP1 (EGF-like fibulin extracellular matrix protein 1)
- FABP7 (fatty acid binding protein 7)
- GPM6B (glycoprotein M6B)
- RBP1 (retinol binding protein 1)
- CD24 (CD24 molecule)
- MYCBP (MYC binding protein)
- NETO2 (neuropilin and tolloid like 2)
- COL9A3 (collagen type IX alpha 3 chain)
- DSC2 (desmocollin 2)
- SPARC (secreted protein acidic and cysteine rich)
- SPRR1B (small proline rich protein 1B)
- GLIPR1 (GLI pathogenesis related 1)
- CTPS1 (CTP synthase 1)
- PRAME (PRAME nuclear receptor transcriptional regulator)
- PAICS (phosphoribosylaminoimidazole carboxylase and phosphoribosylaminoimidazolesuccinocarboxamide synthase)
- NME1 (NME/NM23 nucleoside diphosphate kinase 1)
- HOPX (HOP homeobox)
- EMP1 (epithelial membrane protein 1)
- TYMS (thymidylate synthetase)
- SRP72 (signal recognition particle 72)
- KIF18B (kinesin family member 18B)
- RRM2 (ribonucleotide reductase regulatory subunit M2)
- NES (nestin)
- IGFBP5 (insulin like growth factor binding protein 5)
- FOSL1 (FOS like 1, AP-1 transcription factor subunit)

Gene set: LJP007 HCC515 24H-AST1306-10
